Gene set: Phenotypes Mtorc1 Tsc1 Depdc5 GSE136684 3
Species: Mus musculus
Database: Enrichr library RNAseq Automatic GEO Signatures Mouse
Study: GSE136684
Set type: genes differentially expressed between conditions of a GEO RNA-seq study

Up-regulated or higher (250):
Cdkn1a, Pfkp, Shisa5, Macir, Phgdh, Gas6, Acmsd, Cybb, Krt8, Casp12, Kif21b, Pdlim1, Pkm, Arpc1b, Flna, Map4k4, Plaur, Col1a1, Col3a1, Ehd4, Ttc22, Rbm3, Zmat3, Snx10, Timp4,
Rragd, Tmem41a, Abr, Tpm1, Klf6, Elf3, RP24-560O24.2, Kctd12, Coq8b, Apoa4, Lgals3, Myadm, Cd63, Lrrc8a, Ahnak2, Myo1c, Lpl, Tgm2, Adm2, Ddr1, Tff2, Isyna1, Flot1, Epb41l4a, Spsb1,
Vcam1, Myof, Tppp3, Lrtm2, Selenbp1, Adgrg1, Ap1s2, Ptpn13, Itga6, Tmsb10, Nrg4, Ly6d, Col4a2, Cpne8, Cd14, Tubb6, Golm1, Irak3, Vat1, Ndrg1, Smoc2, Cxcl16, Specc1, Sptlc2, Emp2,
Celsr1, Tnip1, Ano6, Ifngr1, Ucp2, Tes, Acot9, Anxa3, Rcan2, Bcl2l1, Cyb561, Msn, Cyp2b10, Fst, Sult1e1, Eif4e3, Asah1, Myl12b, App, B4galt6, Jund, Epn2, Cd36, Nck2, Mob3a,
Lmna, Mmp14, Eif1a, Arhgef2, Btg1, Dkk3, Lum, Fads3, Smpd3, Col1a2, Cdc42ep5, Gusb, Cxadr, Ahnak, Cit, Inava, Prom1, Gipc2, Ypel2, Adam10, Anxa5, B4galt5, Heg1, Sox4, Slc6a8,
Ssbp4, Tspan8, Serpinb6b, Arhgdia, Cystm1, Cenpt, Serpinb6a, S100a11, Tubb2a, Tuba1a, Ccdc80, Ccdc120, Myo5a, Nid1, Ehf, Sh3pxd2b, Slc25a4, Gars1, Gpnmb, Pygb, Tpd52, Cd9, Src, Anxa2, Gadd45g,
Tpm3, Ace, Rab31, Igfbp6, Castor2, Mvp, Chrm3, Tfrc, Itga3, Npdc1, Ctsl, Plscr1, Gata6, Slc10a6, Emilin2, Cyp3a13, Lacc1, Mpzl1, Coro1c, Pak1, Rhoc, Tagln2, Ctsc, Wnt7a, Pgd,
Shc2, Slc7a11, Niban2, H1f2, Cd93, Bex1, Rnd2, Tmem43, Tpm4, Ddit4, Csf2rb2, Igfbp1, Cebpd, Mmp7, Pcsk9, Sestd1, Actg1, Fcgr3, Steap2, Eif6, Scd2, Oxct1, Sybu, Ddit3, Col6a2,
Slpi, Tm4sf4, Slc20a1, Ccl9, Orm3, Psat1, Lgmn, Ostc, Vim, Cyp4f16, Gpr137b, Tnfrsf12a, Sdsl, Basp1, Plpp2, Spp1, Sparc, Slc25a24, Plet1, Rundc3a, Ccn2, Cd24a, Ccl6, Il3ra, Slc43a2,
Timp2, Tubb2b, Mtmr11, Nupr1, Elapor1, Matcap2, Pdzk1ip1, Iqgap1, Gltp, Usp43, Cdc42se2, Mfge8, Cstb, Cd44, Camk2d, Fbln2, Clca3a1, Panx1, Col4a1, Syt14, Plod2, Elovl7, Bicc1, Abhd2, H3f3b

Down-regulated or lower (250):
Slco2b1, Cyp2c67, Lifr, Ugt3a1, Sucnr1, Hdac11, Paqr7, Cyp2d40, Mlxipl, Slc2a5, Grem2, Bdh1, Ugt2b5, Ces3b, Hao1, Ces3a, Epb41l4b, Ttc39c, Lrrc24, Glul, Mup10, Fam107b, Acsm5, Pdzk1, Lhpp,
Gm43302, Sdr9c7, Klkb1, Cyp2c54, Mpst, Hmgcs2, Dgat2, Mup21, Slc22a28, Pank1, Hadha, Gm45038, Inhca, Pklr, Amacr, Pcmtd2, Acsl1, Onecut1, Afmid, Mup6, Slc25a42, Mpv17l, Hsd17b2, Nadk2, Nr1h4,
Tst, Pcsk4, Cyp2d22, Zscan26, Decr1, Ugt3a2, Cebpa, Ces2a, Albfm1, Prlr, Serpina3k, Igfals, Fnip1, Acsf2, Fgf1, Bphl, Bkgd, Hpgd, Hopx, Prok1, Slc46a3, Cyp1a2, Asgr2, Gpr12, Retsat,
Abcc6, Cyp2j5, Ghr, Agxt2, Acat1, Ido2, Csrp3, Cyp4v3, Serpina12, Trhde, Cyp2c23, Per3, Mup16, Cmbl, Hsd3b5, Cmah, Dhdh, Cyp4a12a, Arhgap26, Sptbn2, Dbp, Slc60a2a, Immp2l, Ak4, Keg1,
Cpox, Slco1b2, Hlf, Cyp2u1, Ugt2b36, Abca8a, Igf1, Serpina6, Bcl7a, Pon1, Mmp15, Gamt, Etfa, Cyp2c50, Acadsb, Cyp2e1, Pecr, Acsm1, Scp2, Tmem19, Cyp2d9, Cyp4f14, Cyp7a1, Aqp11, Chd3,
Lonp2, Cyp2g1, Cyp2c40, Sepsecs, Acsm3, Cyp4a12b, Ca1, C1rl, Sdr42e1, Notum, Mmd, Dpp4, Nfix, Cyp2d37-ps, Rarres1, Smarca2, Ugp2, Cat, Ces1b, Cimap1b, Tmem143, Ca3, Ca5a, Sult1b1, Mup2,
Srd5a1, Alas2, Iigp1c, Tlcd2, C8b, Hykk, Vwa8, Pcca, Mcm10, Serpina1e, Ephx2, Rcl1, Hsd11b1, Hsd3b7, C6, Thnsl2, Acaa2, Pipox, Hibadh, Tspan33, Il1rap, Pex26, Ces4a, Gys2, Atosa,
Slc22a30, Rdh7, Gm10052, Decr2, Eci1, Masp2, Afm, Miga2, Mup13, Homer2, Apol7a, Mylk, Fzd4, Fabp1, Lrit1, Eif4a2, Slc1a2, Ak2, Akr1c6, Ca14, Aadac, Abcg8, Mup-ps12, Ech1, Fzd8,
Fn3k, Aox3, Ugt2b1, Hadhb, Slco1a1, Slc10a1, Ugt2b38, Cyp4f15, Tkfc, Acy3, Pbld2, Cpt2, Mgll, Idh3b, Npr2, Nat8, Mup3, Mup15, Cecr2, Ces1f, Slc22a1, Lin7a, Hagh, Gm4952, Mlycd, Ddo,
Cyp8b1, Acacb, Serpina1c, Zfp467, Plcg1, Cyp7b1, Mup-ps13, Sult2a8, Oat, Cmtm8, Nudt7, Aldh9a1, Hsd3b2, Slc22a7, F11, Ces2c, Gapdhrt, Nit2, Hectd2, Slc27a2, Bbox1, Clcn2, Hmgcl, Paqr9
